Organism: Rattus norvegicus
Source: Enrichr library TG GATES 2020
Set type: genes differentially expressed in rat or human cells and tissues after a compound
Resource: https://toxico.nibiohn.go.jp/english/

Genes (292):
Mapkapk3, Bank1, Rcan1, Pdp2, Hspb8, Serpina7, Gucy1b2, Gbp2, Clec4a3, LOC100911030, Tsku, Dock10, Nckap1l, Nt5e, Slc10a2, Por, Ly6e, Apol7a, Ccl6, Hck, Thrsp, Gas6, TRIM30E-PS1, Cyp3a9, Adh4,
Nqo1, Pip4k2a, Prps2, Akr1c19, Slfn3, Fcna, Plekhb1, Timm8a1, Rtp4, Wdr43, S100a9, Sall1, Zfp568, Ifgga2l1, Txnrd1, Klf13, Ddx18, Ndufaf4, Cyp1a1, LOC120102855, Mx2, Zscan5b, Riox1, Fam89a, Ptpn21,
Atp2b2, Cib2, Cd300a, Lgals1, Me1, Adgre1, Elovl6, Rb1, Slc7a7, TRIM34B, Tsc22d1, Zc3h6, Anks4b, Pdk4, Uba5, Taf4b, Rab30, Rapgef4, Map4k4, RT1-Da, Tacc3, Itgal, Rnasel, Slc8a1, Pak1ip1,
Coro1a, Polg2, Rac2, Gas5, Ppan, Mafg, Plvap, Slfn2, Fasn, Lims2, Anxa3, Tsr1, Slc6a6, Laptm5, Marcks, Rell1, Bbs2, Sgf29, Rrs1, Eif1a, Ms4a6a, Cwc25, Pla2g4a, Cep295, Nedd9,
Csgalnact1, Rrp12, Aspm, Ntmt1, Trim24, RT1-Db1, Dapk2, Ctla2a, Wdr3, Il7r, Rnf141, Gnl3, Grtp1, Pltp, Cep76, Aif1, Coq10b, Pprc1, Ddx60, Edil3, Cxxc1, Igsf6, Cotl1, Ccdc86, Prf1,
Pkib, Fgr, Gtf2h1, Csf1r, Cxcl1, Gpatch4, Tlr1, Inhba, Apex1, Rnf125, Prss32, Prune2, Fgl2, Filip1l, Creg1, Tmem263, LOC100366216, Nip7, Aldh1b1, Pdzph1, Cacnb2, L3hypdh, Nop58, Eeig2, Mx1,
Tppp, Zfp639, Pptc7, Nup210, Rrp1b, BCL2A1A, Naaa, Rnf6, Slc1a4, LOC100912449, C18h18orf54, Ctps1, Ly86, Isg15, Zmat1, Lratd2, Gzma, Cd68, Slc34a2, Rpf2, Vnn1, Fcgr3a, Cimap1b, Iqgap1, Mmd2,
Gar1, Sorl1, Nifk, Eef1e1, Scpep1, Pmm2, LOC100910973, Pou3f4, Gcnt2, Cd53, Lcp2, Mbnl2, Nolc1, Ciapin1, Plscr1, Tlr2, Aldh1a1, Noct, Rassf4, Cd74, Epha2, Fchsd2, Prkcb, Map2k6, Msn,
Pnrc1, Kti12, Timm9, Ppat, Nim1k, Ptprm, Itgb2, Atp1b1, Tbc1d31, Caprin2, Edem1, Rsad2, Nop56, Pycard, Nol8, Slc7a1, Ap1s2, Cd38, Nrg1, Hltf, Polr1f, Mrps2, Htatip2, Slco1a4, S100a8,
Phtf2, Itga6, Srxn1, Fcer1g, Lrrc8c, Ppp1r3b, Kif11, Napsa, PRSS43, Foxp1, Otud6b, Fabp5, Arhgap11a, Pgam5, Paqr7, RT1-Ba, Hykk, Rtn4rl1, Fabp7, Gclc, AMD2, Gbp7, Tusc3, Hpgds, Utp25,
Abcg2, Exosc5, Irf7, Actn1, Wipf1, Il1b, Pus3, Pcdh18, Mturn, Cep70, Pim3, Acad10, Phldb2, Trmt61a, Hmgcr, Tmcc2, Palmd, Adam6, Ppcs, Daam1, Otud4, Ptprc, Fyb1, Gtpbp4, Gls,
Sds, Cmpk2, Got1, Ptgs1, Igtp, Slc25a15, Stambpl1, Heatr1, Sh3bgrl3, Slc25a23, Ccl5, Cd5l, Trib3, Eif2b3, Cd83, Smc2, Apaf1

Set: 6hr propranolol
